Organism: Homo sapiens
Source: Enrichr library LINCS L1000 Chem Pert
Set type: genes differentially expressed after treatment with a drug or compound
Resource: https://clue.io/

Up-regulated or higher (26):
BASP1, BEX1, CD44, CYP1B1, DCLK1, EPB41L4B, ESR1, GPD1L, GRIA2, HNRNPD, ID2, KRCC1, KRT7, LRIG1, MT1E, QDPR, RRBP1, SCGB2A2, SDC4, SH3YL1, TCFL5, TFF1, TNS3, TPD52L1, TSPO,
ZFP36L2

Down-regulated or lower (41):
- ADAMTS1 (ADAM metallopeptidase with thrombospondin type 1 motif 1)
- ADGRG2 (adhesion G protein-coupled receptor G2)
- ALDH1A2 (aldehyde dehydrogenase 1 family member A2)
- AMIGO2 (adhesion molecule with Ig like domain 2)
- ATP11B (ATPase phospholipid transporting 11B (putative))
- CA2 (carbonic anhydrase 2)
- CD74 (CD74 molecule)
- COL2A1 (collagen type II alpha 1 chain)
- COL3A1 (collagen type III alpha 1 chain)
- CSTA (cystatin A)
- DCN (decorin)
- DENND1B (DENN domain containing 1B)
- DHRS7 (dehydrogenase/reductase 7)
- EGR2 (early growth response 2)
- FAIM (Fas apoptotic inhibitory molecule)
- GPNMB (glycoprotein nmb)
- HLA-DPA1 (major histocompatibility complex, class II, DP alpha 1)
- HLA-DQA1 (major histocompatibility complex, class II, DQ alpha 1)
- HLA-DRA (major histocompatibility complex, class II, DR alpha)
- HOXC10 (homeobox C10)
- HSPA8 (heat shock protein family A (Hsp70) member 8)
- IFI27 (interferon alpha inducible protein 27)
- IFI44 (interferon induced protein 44)
- IFI6 (interferon alpha inducible protein 6)
- IL1R2 (interleukin 1 receptor type 2)
- KYNU (kynureninase)
- LCN2 (lipocalin 2)
- MEF2C (myocyte enhancer factor 2C)
- MLLT11 (MLLT11 transcription factor 7 cofactor)
- MMP12 (matrix metallopeptidase 12)
- MMP7 (matrix metallopeptidase 7)
- NR4A3 (nuclear receptor subfamily 4 group A member 3)
- RGS5 (regulator of G protein signaling 5)
- SLC38A2 (solute carrier family 38 member 2)
- SORL1 (sortilin related receptor 1)
- SPARCL1 (SPARC like 1)
- SPINK1 (serine peptidase inhibitor Kazal type 1)
- SPON2 (spondin 2)
- TPM4 (tropomyosin 4)
- TSPAN8 (tetraspanin 8)
- VAV3 (vav guanine nucleotide exchange factor 3)

Gene list: LJP006 PC3 24H-CGP-60474-3.33
